BC-52-NW28_0.01uM
Homo sapiens, Harmonizome dataset NIBR DRUG-seq U2OS MoA Box Gene Expression Profiles

Dose=0.01uM, Icmt-IN-1, Isoprenylcysteine Carboxyl Methyltransferase Inhibitors targeting ICMT (Novartis, 53388524)

Link: https://pubchem.ncbi.nlm.nih.gov/compound/53388524
Set type: drug perturbation
Association: gene-drug perturbation associations by differential expression of gene following drug perturbation
Measurement: gene expression by RNA-seq

Increased expression (20):
FAU, RPL37A, COX8A, VIM, NDUFA11, NME1, RPL18A, CCT7, RPL38, MRPL52, RPS29, SNRPB, ARL9, RPL35A, C19orf33, RPL18, RBM3, RPLP2, HMGA1, RPS5

Decreased expression (3):
- OGG1 (8-oxoguanine DNA glycosylase)
- ALDH18A1 (aldehyde dehydrogenase 18 family member A1)
- MAGT1 (magnesium transporter 1)
